Organism: Homo sapiens
Source: Enrichr library LINCS L1000 Chem Pert Consensus Sigs
Set type: genes differentially expressed after treatment with a drug or compound
Resource: https://maayanlab.cloud/sigcom-lincs/#/Download

Up-regulated or higher (246):
ABCC5, ACOX2, ADD3, ADORA2B, AEBP1, AK4, ALDH1A3, AP1S2, ASPM, BPHL, BRD2, BTG1, CA12, CALML3, CASP2, CCNG1, CD200, CD34, CD93, CDH11, CEMIP, CFI, CHL1, CLEC2B, CLEC5A,
COCH, COL15A1, COL18A1, COL6A2, COPS7A, CRABP2, CST1, CXCL1, CXCL14, CXCL2, CXCL3, CXCL8, CYP1A1, DCLK1, DEFB4A, DEGS1, DIO2, DKK1, DKK4, DLD, DLK1, DPYSL3, DSC1, DUSP22, DUSP4,
DUSP6, ECI2, ECT2, EDN3, EEIG1, EFNA5, EGR3, EIF1AX, EIF2S3, EIF3D, ELOVL2, ENPP1, ENTPD3, ERAP1, ERAP2, ESR1, ETV4, ETV5, F13A1, FABP4, FCGBP, FNDC3B, FOSL1, FXR1, FZD10,
FZD7, G3BP1, GCH1, GPC3, GPM6B, GREB1, GSTA1, GYPC, HELLS, HIGD2A, HMGA2, HMGCS1, HOXC6, HOXD1, HP, HSPA8, IER3, IFI16, IFITM2, IFITM3, IGF1, IGFBP2, IL20RA, IPO7, ISG20,
ISG20L2, ISLR, ITGA10, ITGA2, ITGA6, ITIH5, JADE2, KDM3A, KIF14, KPNB1, KRT1, KRT2, KRT5, LAMA4, LAMB1, LAMP3, LAMP5, LCE2B, LEF1, LIF, LMO2, LOX, LRP4, LY6D, MAST2,
MATN2, MBP, MDK, MMP10, MMP13, MMP9, MOAP1, MOXD1, MSX1, NAP1L1, NCALD, NDE1, NELL2, NID1, NPM1, NPTX2, NRGN, NRN1, NT5E, NTRK2, NUCKS1, NVL, OAS3, OPHN1, OXA1L,
PCOLCE, PCSK1N, PDE4B, PDGFRL, PEG3, PF4, PLAT, PLXDC1, PODXL, POLR1D, POPDC3, PPBP, PRAME, PTCH1, PTGS2, PTPRZ1, PTX3, RAPGEF5, RBBP5, RBP1, RCAN1, RIN3, ROBO1, RPS17, RPS6KA3,
RUNX1, RXYLT1, S100A7, SCGB2A1, SCGB2A2, SCML1, SCUBE2, SDC1, SDC2, SERPINA3, SERPINA5, SERPINB3, SERPINB4, SERPINB5, SERPINB9, SERPIND1, SERPINE2, SEZ6L2, SFRP1, SFRP4, SGCE, SH2B3, SHCBP1, SMC1A, SNAI2,
SNRPF, SPC25, SPINK5, SPON2, SPP1, SPRY2, SPRY4, SRPK1, SRPX, SRPX2, SSBP1, STAR, STC1, STEAP1, STK10, STRA6, SYT1, TARBP1, TBXA2R, TCF7, TCN1, TFAP2C, TFPI2, TGFBI, TGFBR3,
THBS2, THBS4, TMEM158, TMEM204, TMEM45A, TNFAIP3, TNFSF10, TP63, TPBG, TRIB2, TRIM14, TWIST1, TXNIP, UBE2G2, USP11, WFDC2, ZC3HAV1, ZEB1, ZFHX4, ZNF551, ZNF721

Down-regulated or lower (244):
PCNA, GALNT7, RHOB, MT1F, NRCAM, EDN1, TOX3, MGST3, TJP2, CDS2, TFAP2A, RPS6KA2, TMEM176B, TTC39A, BTBD3, HMG20B, TUFT1, CDC20, IL17RB, FLNB, CAPG, SDC4, NOTCH1, NACC2, MS4A1,
SH3BGRL, ADIRF, ANXA4, MYOF, PPP1R3C, LGALS3, CCL5, FOSL2, ANXA11, BSG, JUP, CPS1, PLOD2, TAX1BP3, ABAT, RRBP1, CHMP4A, ZEB2, MEX3D, RBM47, ADO, MUC13, PBLD, POSTN, CAPN1,
DSTN, STK38L, MXI1, RRP12, C1QA, IL1RN, CD8A, MS4A4A, FADS3, GPNMB, CTNND1, CA2, GOLM1, PPL, KRT7, PALLD, TGM2, FIG4, AVPI1, ITGAV, JCHAIN, PAFAH1B1, DAPK1, TPD52L1, PRKCZ,
MOSPD1, PHACTR2, CDR2L, PLAAT3, BLVRB, ERBB2, PCP4, MT1E, CCDC6, MAMLD1, TACSTD2, GPX3, ARMCX6, SPINT2, CKB, ASL, EFHD1, SMAD7, PIK3CB, CRYAB, CD9, TMEM165, PFN2, TSPAN12, TYMS,
ZNF185, FABP3, FTH1, UPP1, SORT1, ARPP19, DIXDC1, LLGL2, NSFL1C, PRR15L, CDC34, CXCL10, ENPP4, GZMK, CD52, PTGER4, RGS1, MICAL2, FSTL3, S100P, ATP1A2, ZBTB18, RHOBTB1, SH3BP4, PRSS8,
ATF3, WASHC4, KIF1B, EPB41L4B, KRT17, DDX3Y, HSPB8, LUM, KCNJ16, BPGM, STAM, TES, TNFSF9, NEBL, GALNT12, CDH1, PLCB4, SC5D, GPX4, JAG1, DNAJC15, SCD, ADAMDEC1, COBLL1, ATP8A1,
NR2F1, TAF1D, PXDC1, OSBPL1A, ADAM9, TSC22D3, DACH1, MAF, AKR1C3, GZMA, GLS, CXCL11, PFKP, POU2AF1, MUC1, CLU, SAMSN1, BMP2K, FHL1, CCNG2, HBD, GBP1, SIDT2, CLIC3, SRI,
CRTAM, JADE3, KDM5D, GRIA2, TPD52, TFEC, IGSF6, SNX5, RIN2, PGGHG, ZBED2, AMOTL2, COL4A3, NEFH, NUPR1, EPS8L2, PERP, CRNKL1, RRAS, CCND2, CDA, KRT8, SLC37A4, CXCL13, ITGAE,
RCAN2, SLC2A1, ATP9A, PLCB1, C1QB, GALNT3, DNM1L, HOPX, CAMK2N1, RPS4Y1, CYCS, PRKAG2, DCUN1D4, KRT16, CITED2, TIMM22, BLNK, IL32, DSP, LIMCH1, ANXA3, S100A10, KRT18, TRAPPC3, OAZ3,
KAZN, CLDN7, TACC2, AOC1, OPTN, SYT11, PCCB, HMGB3, PTPRC, MTMR2, AKR7A3, RTL8C, EFNA1, CCL18, CXCL9, EIF1AY, ELF3, TMEM135, LEPR

Gene list: Chlordane
